Organism: Homo sapiens
Source: Enrichr library LINCS L1000 Chem Pert
Set type: genes differentially expressed after treatment with a drug or compound
Resource: https://clue.io/

Up-regulated or higher (26):
GPX3 TF TXNIP COL9A3 SKAP2 VNN1 CES1 AKAP8L APOB DEFB1 VAV3 ERAP2 CP PDZK1 VCAN TGFBR3 ACAT1 PEX11A ID2 CPD RARRES1 LBP UCHL1 ALB SERPINA1
PLAAT3

Down-regulated or lower (18):
BASP1, CDKN1A, CRABP2, CXCL13, EMP1, EPHA2, FABP5, GALNT7, IER5, KLF4, LRRFIP1, OPHN1, PHLDA1, S100A7, SCD5, SPRR1A, SPRR1B, TPM4

Gene list: LJP006 BT20 3H-saracatinib-10
